BC-14-CG34_0.01uM
Homo sapiens, Harmonizome dataset NIBR DRUG-seq U2OS MoA Box Gene Expression Profiles

Dose=0.01uM, 2-[[5-chloro-2-[4-[4-(4-methylpiperazin-1-yl)piperidin-1-yl]-2-propan-2-yloxyanilino]pyrimidin-4-yl]amino]-N-cyclobutylbenzenesulfonamide (Novartis, 59737629)

Link: https://pubchem.ncbi.nlm.nih.gov/compound/59737629
Set type: drug perturbation
Association: gene-drug perturbation associations by differential expression of gene following drug perturbation
Measurement: gene expression by RNA-seq

Increased expression (16):
- RPS16 (ribosomal protein S16)
- GAPDH (glyceraldehyde-3-phosphate dehydrogenase)
- MYL6 (myosin light chain 6)
- TMSB10 (thymosin beta 10)
- MRPL52 (mitochondrial ribosomal protein L52)
- ZNF90 (zinc finger protein 90)
- RPS5 (ribosomal protein S5)
- MYL9 (myosin light chain 9)
- ZMAT4 (zinc finger matrin-type 4)
- HMGA1 (high mobility group AT-hook 1)
- NT5C (5', 3'-nucleotidase, cytosolic)
- TRAP1 (TNF receptor associated protein 1)
- VPS4A (vacuolar protein sorting 4 homolog A)
- MVP (major vault protein)
- DAD1 (defender against cell death 1)
- MYL2 (myosin light chain 2)

Decreased expression (10):
NOMO2, TCP11L1, DPH5, NME1-NME2, TMEM167A, ANXA3, ATP6V1G1, CEBPG, FRMD5, YME1L1
